Organism: Homo sapiens
Source: Harmonizome dataset Tahoe Therapeutics Tahoe 100M Perturbation Atlas
Set type: drug perturbation
Association: gene-drug perturbation associations by differential expression of gene following drug perturbation
Measurement: gene expression by RNA-seq

Increased expression (100):
- HSPA5 (heat shock protein family A (Hsp70) member 5)
- SMYD3 (SET and MYND domain containing 3)
- ZFAND3 (zinc finger AN1-type containing 3)
- YWHAZ (tyrosine 3-monooxygenase/tryptophan 5-monooxygenase activation protein zeta)
- HSP90AB1 (heat shock protein 90 alpha family class B member 1)
- EEF1A1 (eukaryotic translation elongation factor 1 alpha 1)
- CENPF (centromere protein F)
- HNRNPU (heterogeneous nuclear ribonucleoprotein U)
- DST (dystonin)
- HMGB2 (high mobility group box 2)
- KMT2C (lysine methyltransferase 2C)
- CALR (calreticulin)
- HERC4 (HECT and RLD domain containing E3 ubiquitin protein ligase 4)
- SF3B1 (splicing factor 3b subunit 1)
- POTEF (POTE ankyrin domain family member F)
- CKAP5 (cytoskeleton associated protein 5)
- ITGB1 (integrin subunit beta 1)
- PRKDC (protein kinase, DNA-activated, catalytic subunit)
- PABPC1 (poly(A) binding protein cytoplasmic 1)
- SPIDR (scaffold protein involved in DNA repair)
- LRBA (LPS responsive beige-like anchor protein)
- CANX (calnexin)
- CADM2 (cell adhesion molecule 2)
- SBNO1 (strawberry notch homolog 1)
- HSPD1 (heat shock protein family D (Hsp60) member 1)
- H1-0 (H1.0 linker histone)
- NPM1 (nucleophosmin 1)
- APLP2 (amyloid beta precursor like protein 2)
- ATAD2 (ATPase family AAA domain containing 2)
- TAS2R14 (taste 2 receptor member 14)
- DYNC1H1 (dynein cytoplasmic 1 heavy chain 1)
- ZMYM2 (zinc finger MYM-type containing 2)
- COL3A1 (collagen type III alpha 1 chain)
- ECT2 (epithelial cell transforming 2)
- SNX6 (sorting nexin 6)
- ASAP1 (ArfGAP with SH3 domain, ankyrin repeat and PH domain 1)
- EIF3A (eukaryotic translation initiation factor 3 subunit A)
- PBX3 (PBX homeobox 3)
- KDM3A (lysine demethylase 3A)
- ATRX (ATRX chromatin remodeler)
- CFL2 (cofilin 2)
- PHF21A (PHD finger protein 21A)
- GOLGB1 (golgin B1)
- MKI67 (marker of proliferation Ki-67)
- UBA2 (ubiquitin like modifier activating enzyme 2)
- RAB2A (RAB2A, member RAS oncogene family)
- NSUN6 (NOP2/Sun RNA methyltransferase 6)
- TEX11 (testis expressed 11)
- TRIP12 (thyroid hormone receptor interactor 12)
- HNRNPA2B1 (heterogeneous nuclear ribonucleoprotein A2/B1)
- TBL1XR1 (TBL1X/Y related 1)
- DDX17 (DEAD-box helicase 17)
- ZC3HAV1 (zinc finger CCCH-type containing, antiviral 1)
- FOXN3 (forkhead box N3)
- RUNX1T1 (RUNX1 partner transcriptional co-repressor 1)
- EZR (ezrin)
- SNRNP200 (small nuclear ribonucleoprotein U5 subunit 200)
- ZCCHC7 (zinc finger CCHC-type containing 7)
- TRA2A (transformer 2 alpha homolog)
- P4HA1 (prolyl 4-hydroxylase subunit alpha 1)
- BCAT1 (branched chain amino acid transaminase 1)
- MTF2 (metal response element binding transcription factor 2)
- ANKRD36 (ankyrin repeat domain 36)
- PREPL (prolyl endopeptidase like)
- RAB21 (RAB21, member RAS oncogene family)
- RPS2 (ribosomal protein S2)
- BZW1 (basic leucine zipper and W2 domains 1)
- COG5 (component of oligomeric golgi complex 5)
- MDFIC (MyoD family inhibitor domain containing)
- UBR5 (ubiquitin protein ligase E3 component n-recognin 5)
- CCNG2 (cyclin G2)
- RRM2 (ribonucleotide reductase regulatory subunit M2)
- HNRNPH3 (heterogeneous nuclear ribonucleoprotein H3)
- TAF1 (TATA-box binding protein associated factor 1)
- KDM5C (lysine demethylase 5C)
- EML4 (EMAP like 4)
- CCAR1 (cell division cycle and apoptosis regulator 1)
- PTPN11 (protein tyrosine phosphatase non-receptor type 11)
- PDS5A (PDS5 cohesin associated factor A)
- G2E3 (G2/M-phase specific E3 ubiquitin protein ligase)
- NEDD4 (NEDD4 E3 ubiquitin protein ligase)
- PAIP1 (poly(A) binding protein interacting protein 1)
- NKTR (natural killer cell triggering receptor)
- RNMT (RNA guanine-7 methyltransferase)
- TPX2 (TPX2 microtubule nucleation factor)
- OGA (O-GlcNAcase)
- CCNA2 (cyclin A2)
- HCN1 (hyperpolarization activated cyclic nucleotide gated potassium channel 1)
- ZFR (zinc finger RNA binding protein)
- CBX5 (chromobox 5)
- YES1 (YES proto-oncogene 1, Src family tyrosine kinase)
- HNRNPDL (heterogeneous nuclear ribonucleoprotein D like)
- ZSWIM6 (zinc finger SWIM-type containing 6)
- GFPT1 (glutamine--fructose-6-phosphate transaminase 1)
- DSCAM (DS cell adhesion molecule)
- PTMA (prothymosin alpha)
- CALU (calumenin)
- DIAPH3 (diaphanous related formin 3)
- ANKRD36C (ankyrin repeat domain 36C)
- FIGN (fidgetin, microtubule severing factor)

Decreased expression (100):
- COL11A1 (collagen type XI alpha 1 chain)
- CDH6 (cadherin 6)
- PCDH9 (protocadherin 9)
- ERBB4 (erb-b2 receptor tyrosine kinase 4)
- ANKRD33B (ankyrin repeat domain 33B)
- VIM (vimentin)
- ITGAV (integrin subunit alpha V)
- TSC22D2 (TSC22 domain family member 2)
- ROBO1 (roundabout guidance receptor 1)
- BACH2 (BACH transcriptional regulator 2)
- KCTD16 (potassium channel tetramerization domain containing 16)
- RBMS3 (RNA binding motif single stranded interacting protein 3)
- ZEB2 (zinc finger E-box binding homeobox 2)
- LRRC4C (leucine rich repeat containing 4C)
- UACA (uveal autoantigen with coiled-coil domains and ankyrin repeats)
- SEMA3A (semaphorin 3A)
- ADGRL2 (adhesion G protein-coupled receptor L2)
- NCAM2 (neural cell adhesion molecule 2)
- MYO10 (myosin X)
- GPC3 (glypican 3)
- MAML2 (mastermind like transcriptional coactivator 2)
- BMPR1A (bone morphogenetic protein receptor type 1A)
- FNDC3B (fibronectin type III domain containing 3B)
- ADGRV1 (adhesion G protein-coupled receptor V1)
- HSP90AA1 (heat shock protein 90 alpha family class A member 1)
- DYRK1A (dual specificity tyrosine phosphorylation regulated kinase 1A)
- PGAP1 (post-GPI attachment to proteins inositol deacylase 1)
- PHIP (PHIP subunit of CUL4-Ring ligase complex)
- SLC38A2 (solute carrier family 38 member 2)
- PPP1R12A (protein phosphatase 1 regulatory subunit 12A)
- HS3ST5 (heparan sulfate-glucosamine 3-sulfotransferase 5)
- KMT2E (lysine methyltransferase 2E (inactive))
- HDAC9 (histone deacetylase 9)
- TENM3 (teneurin transmembrane protein 3)
- DDAH1 (dimethylarginine dimethylaminohydrolase 1)
- RAPGEF2 (Rap guanine nucleotide exchange factor 2)
- ANKRD12 (ankyrin repeat domain 12)
- SEMA3C (semaphorin 3C)
- CDH19 (cadherin 19)
- MARCKS (myristoylated alanine rich protein kinase C substrate)
- SLIT2 (slit guidance ligand 2)
- GAPDH (glyceraldehyde-3-phosphate dehydrogenase)
- ZNF608 (zinc finger protein 608)
- MDK (midkine)
- IMMP2L (inner mitochondrial membrane peptidase subunit 2)
- HS6ST2 (heparan sulfate 6-O-sulfotransferase 2)
- ZNF385D (zinc finger protein 385D)
- TMSB10 (thymosin beta 10)
- PGK1 (phosphoglycerate kinase 1)
- ENO1 (enolase 1)
- CTNNA3 (catenin alpha 3)
- ZNF217 (zinc finger protein 217)
- CHD1 (chromodomain helicase DNA binding protein 1)
- PRELID2 (PRELI domain containing 2)
- SALL4 (spalt like transcription factor 4)
- MLLT10 (MLLT10 histone lysine methyltransferase DOT1L cofactor)
- SAMD4A (sterile alpha motif domain containing 4A)
- CDH10 (cadherin 10)
- RAB30 (RAB30, member RAS oncogene family)
- HMCN1 (hemicentin 1)
- SLC44A5 (solute carrier family 44 member 5)
- UPP1 (uridine phosphorylase 1)
- NPAS3 (neuronal PAS domain protein 3)
- PRPF40A (pre-mRNA processing factor 40A)
- TOX (thymocyte selection associated high mobility group box)
- FST (follistatin)
- KMT2A (lysine methyltransferase 2A)
- LDHA (lactate dehydrogenase A)
- CTNNA2 (catenin alpha 2)
- RNF130 (ring finger protein 130)
- MRPS30 (mitochondrial ribosomal protein S30)
- TNFRSF19 (TNF receptor superfamily member 19)
- GREB1L (GREB1 like retinoic acid receptor coactivator)
- RBM20 (RNA binding motif protein 20)
- ABCA1 (ATP binding cassette subfamily A member 1)
- CALCR (calcitonin receptor)
- PRKAG2 (protein kinase AMP-activated non-catalytic subunit gamma 2)
- ZNF292 (zinc finger protein 292)
- LHFPL6 (LHFPL tetraspan subfamily member 6)
- RPS8 (ribosomal protein S8)
- PRTG (protogenin)
- PFN1 (profilin 1)
- CDC73 (cell division cycle 73)
- PLPP1 (phospholipid phosphatase 1)
- SYT1 (synaptotagmin 1)
- ARHGAP15 (Rho GTPase activating protein 15)
- MAP4 (microtubule associated protein 4)
- MYL12B (myosin light chain 12B)
- SHROOM3 (shroom family member 3)
- PRAG1 (PEAK1 related, kinase-activating pseudokinase 1)
- ADNP (activity dependent neuroprotector homeobox)
- RBM33 (RNA binding motif protein 33)
- TMEM131 (transmembrane protein 131)
- CORO1C (coronin 1C)
- TGFB2 (transforming growth factor beta 2)
- CLIP2 (CAP-Gly domain containing linker protein 2)
- SMG1 (SMG1 nonsense mediated mRNA decay associated PI3K related kinase)
- EEF2 (eukaryotic translation elongation factor 2)
- RPS3 (ribosomal protein S3)
- SMC3 (structural maintenance of chromosomes 3)

Gene set: Lumateperone (tosylate)_NCI-H661
Lumateperone (tosylate) perturbation in NCI-H661 cell line (Tahoe Therapeutics)
